Organism: Homo sapiens
Source: Harmonizome dataset LINCS L1000 CMAP Signatures of Differentially Expressed Genes for Small Molecules
Set type: small molecule perturbation
Association: gene-small molecule associations by differential expression of gene following small molecule perturbation
Measurement: gene expression by L1000 assay

Increased expression (29):
- IFITM1 (interferon induced transmembrane protein 1)
- LITAF (lipopolysaccharide induced TNF factor)
- RRAGD (Ras related GTP binding D)
- MGP (matrix Gla protein)
- H1-0 (H1.0 linker histone)
- IFI6 (interferon alpha inducible protein 6)
- COL3A1 (collagen type III alpha 1 chain)
- RARRES1 (retinoic acid receptor responder 1)
- TCEAL9 (transcription elongation factor A like 9)
- RBP1 (retinol binding protein 1)
- ID3 (inhibitor of DNA binding 3)
- GAS1 (growth arrest specific 1)
- 1060P11.3
- PDGFD (platelet derived growth factor D)
- MEIS2 (Meis homeobox 2)
- PLTP (phospholipid transfer protein)
- HSPB8 (heat shock protein family B (small) member 8)
- FABP5 (fatty acid binding protein 5)
- DDIT4 (DNA damage inducible transcript 4)
- S100A2 (S100 calcium binding protein A2)
- DEFB1 (defensin beta 1)
- CA12 (carbonic anhydrase 12)
- GATM (glycine amidinotransferase)
- ID1 (inhibitor of DNA binding 1)
- SELENOW (selenoprotein W)
- PECR (peroxisomal trans-2-enoyl-CoA reductase)
- FXYD2 (FXYD domain containing ion transport regulator 2)
- APOE (apolipoprotein E)
- BST2 (bone marrow stromal cell antigen 2)

Decreased expression (44):
- ADRB2 (adrenoceptor beta 2)
- ALCAM (activated leukocyte cell adhesion molecule)
- AREG (amphiregulin)
- CCND1 (cyclin D1)
- CCR2 (C-C motif chemokine receptor 2)
- CD24 (CD24 molecule)
- CHST15 (carbohydrate sulfotransferase 15)
- CLDN3 (claudin 3)
- CLDN8 (claudin 8)
- CREB1 (cAMP responsive element binding protein 1)
- DDC (dopa decarboxylase)
- DUSP4 (dual specificity phosphatase 4)
- DUSP6 (dual specificity phosphatase 6)
- EGR3 (early growth response 3)
- ELF5 (E74 like ETS transcription factor 5)
- EPCAM (epithelial cell adhesion molecule)
- EREG (epiregulin)
- ETS2 (ETS proto-oncogene 2, transcription factor)
- FOSL1 (FOS like 1, AP-1 transcription factor subunit)
- GCH1 (GTP cyclohydrolase 1)
- GUCY1A1 (guanylate cyclase 1 soluble subunit alpha 1)
- HBEGF (heparin binding EGF like growth factor)
- HMGCS2 (3-hydroxy-3-methylglutaryl-CoA synthase 2)
- IER3 (immediate early response 3)
- IL1R2 (interleukin 1 receptor type 2)
- KRT15 (keratin 15)
- KRT8 (keratin 8)
- LAMB3 (laminin subunit beta 3)
- LEF1 (lymphoid enhancer binding factor 1)
- LTF (lactotransferrin)
- MAGEA3 (MAGE family member A3)
- MAGEA6 (MAGE family member A6)
- MYC (MYC proto-oncogene, bHLH transcription factor)
- NT5E (5'-nucleotidase ecto)
- PHLDA1 (pleckstrin homology like domain family A member 1)
- PHLDA2 (pleckstrin homology like domain family A member 2)
- PTGER4 (prostaglandin E receptor 4)
- RTN1 (reticulon 1)
- S100A12 (S100 calcium binding protein A12)
- SDC1 (syndecan 1)
- SORL1 (sortilin related receptor 1)
- SPRY2 (sprouty RTK signaling antagonist 2)
- STEAP1 (STEAP family member 1)
- STX1A (syntaxin 1A)

Gene set: BRD-K05104363_PD-184352_MDAMB231_3_h_0.04_um
